Gene set: CPC006 HT29 6H-geldanamycin-10.0
Species: Homo sapiens
Database: Enrichr library LINCS L1000 Chem Pert
Set type: genes differentially expressed after treatment with a drug or compound
Resource: https://clue.io/

Up-regulated or higher (143):
CASQ2 MNAT1 STIMATE PLSCR2 SLC3A2 RPA2 SLC38A6 SRGN PLP1 CNTN1 BUB1 BRCA2 SIKE1 RNASEH2A MELK CFAP410 ABHD2 SLC29A1 RIMS2 SLC22A1 HSP90B1 POLR3F PLXNB1 JUN ACTN2
SPN RGS5 HBEGF DHX9 GALK1 GID8 PKLR EDA2R APOD COPS7A TIGAR ADCYAP1 EPAS1 GYG1 ERC2 ATP2C1 RITA1 CFH CACNG4 NREP TPM1 VEGFA ASRGL1 FDFT1 CDHR1
IAPP ZNF586 DSG2 POLG2 APMAP CCL25 CYP2W1 CFLAR CCDC144A PLS3 FSCN1 PODXL AGBL2 SLC30A10 ACP2 CRTAP CLU RPL18 IDS PLS1 ASGR2 AGPAT5 IARS1 PRB1 DECR2
C5 PKP3 SRPK3 CXCL10 SLC38A7 POP5 CD40 SPPL2B ABCC2 OTOF CZIB KLHDC2 MCOLN1 PGGHG FGA CASP10 MAPKAPK5-AS1 ADAMTS5 CDKL1 ENTPD1 CBLL1 SQLE PRX DICER1 IGHM
EPN2 CFHR4 C2CD5 BSPRY APOC4 CHST5 OSER1 SSTR3 ACLY MPC2 C1orf56 AKAP8L GPRASP1 NQO2 PTK2B ERLIN1 EZH1 RPL31 GADD45A PLXNA1 RFX1 ENSA B3GALT1 ENPP1 MIA2
PHGDH SOD2 SRC FRS3 POLD4 ACP1 CDC14B HSPH1 TMEM39B PRKAG2 RFPL2 SOX11 SERPINB13 SPINK2 ATP11B SNAPC3 PLXDC1 CEP68

Down-regulated or lower (38):
- BDH2 (3-hydroxybutyrate dehydrogenase 2)
- ALX3 (ALX homeobox 3)
- AMDHD2 (amidohydrolase domain containing 2)
- TRIB1 (tribbles pseudokinase 1)
- ATP6V1D (ATPase H+ transporting V1 subunit D)
- CCDC33 (coiled-coil domain containing 33)
- FDFT1 (farnesyl-diphosphate farnesyltransferase 1)
- RAC2 (Rac family small GTPase 2)
- DTNA (dystrobrevin alpha)
- BZW1 (basic leucine zipper and W2 domains 1)
- PPP6R1 (protein phosphatase 6 regulatory subunit 1)
- ACAD8 (acyl-CoA dehydrogenase family member 8)
- CD27 (CD27 molecule)
- DPT (dermatopontin)
- DPYSL4 (dihydropyrimidinase like 4)
- CA4 (carbonic anhydrase 4)
- CARMIL1 (capping protein regulator and myosin 1 linker 1)
- NPRL2 (NPR2 like, GATOR1 complex subunit)
- HNRNPM (heterogeneous nuclear ribonucleoprotein M)
- BHLHE40 (basic helix-loop-helix family member e40)
- NOS3 (nitric oxide synthase 3)
- CHRNG (cholinergic receptor nicotinic gamma subunit)
- SMNDC1 (survival motor neuron domain containing 1)
- HAVCR1 (hepatitis A virus cellular receptor 1)
- ADAR (adenosine deaminase RNA specific)
- DUT (deoxyuridine triphosphatase)
- B4GALT7 (beta-1,4-galactosyltransferase 7)
- DYRK1A (dual specificity tyrosine phosphorylation regulated kinase 1A)
- AGAP2 (ArfGAP with GTPase domain, ankyrin repeat and PH domain 2)
- ANKRA2 (ankyrin repeat family A member 2)
- HEMK1 (HemK methyltransferase 1, mitochondrial release factors N(5)-glutamine)
- DNAL4 (dynein axonemal light chain 4)
- PPP1R17 (protein phosphatase 1 regulatory subunit 17)
- ITCH (itchy E3 ubiquitin protein ligase)
- BCLAF1 (BCL2 associated transcription factor 1)
- NR3C2 (nuclear receptor subfamily 3 group C member 2)
- NR3C1 (nuclear receptor subfamily 3 group C member 1)
- APC2 (APC regulator of Wnt signaling pathway 2)
